Organism: Homo sapiens
Source: Enrichr library LINCS L1000 Chem Pert
Set type: genes differentially expressed after treatment with a drug or compound
Resource: https://clue.io/

Up-regulated or higher (75):
ADRA1A, AK2, AKAP9, ALDH9A1, ALDOA, ALDOB, AMT, AMZ2, ANKRD12, AP1M2, APBB2, APEH, ASF1B, ASXL2, B3GALT1, BAZ2A, BLTP1, BNC2, CAPZA2, CARMIL1, CASKIN2, CCL19, CD81, CD86, CDC45,
CHERP, CLEC1B, CLN3, CLN5, DICER1, DTL, DUSP22, ENDOU, EP300, ESR1, GAS2, GLP2R, GRM1, HEBP1, HLF, HLTF, HNRNPH2, HSP90B1, HSPH1, IFT81, IGHM, KIRREL1, KLHL21, LAMB4, LAP3,
LARP1, LOC440434, MAPKBP1, MELK, MISP, NPEPL1, NR0B1, NR0B2, NTRK2, OPRM1, PMS2P5, PMVK, PTK2B, REEP4, RITA1, RNF34, RPA1, RREB1, SLC26A1, SNHG20, STK39, SYNGR3, TMT1A, USP14, ZNF586

Down-regulated or lower (41):
AFF1, AGTR1, ALDH1A2, ALDH7A1, ANXA11, ATP8B2, BLMH, BZW1, CCDC40, CDK16, COX7C, DUSP14, ENTREP3, GRIK1, HUS1, INO80B, LDHC, MTCL1, NUBP2, OGDH, PHGDH, PLP1, POLR1HASP, PTGDS, PTPRC,
RNASEH2A, SMNDC1, TAX1BP1, TMEM97, ZNF821, ZNF83, ZNF839, ZNF84, ZNF93, ZNHIT1, ZNRF4, ZP2, ZPBP, ZRSR2, ZSCAN12, ZYX

Gene set: CPC006 MCF7 6H-chaetocin-0.08
